# BRD-K46056750_AZD-7762_MCF7_3_h_3.33_um

Organism: Homo sapiens
Source: Harmonizome dataset LINCS L1000 CMAP Signatures of Differentially Expressed Genes for Small Molecules
Set type: small molecule perturbation
Association: gene-small molecule associations by differential expression of gene following small molecule perturbation
Measurement: gene expression by L1000 assay

Increased expression (51):
- ZFP36L2 (ZFP36 like 2 zinc finger CCCH-type)
- CD163 (CD163 molecule)
- HMGCR (3-hydroxy-3-methylglutaryl-CoA reductase)
- NCF2 (neutrophil cytosolic factor 2)
- CENPE (centromere protein E)
- LGALS1 (galectin 1)
- TOP2A (DNA topoisomerase II alpha)
- ASPM (assembly factor for spindle microtubules)
- LDLR (low density lipoprotein receptor)
- EFEMP1 (EGF-like fibulin extracellular matrix protein 1)
- RGS2 (regulator of G protein signaling 2)
- KIF20A (kinesin family member 20A)
- MSMO1 (methylsterol monooxygenase 1)
- TPSAB1 (tryptase alpha/beta 1)
- TMEM45A (transmembrane protein 45A)
- POSTN (periostin)
- 1060P11.3
- GRB7 (growth factor receptor bound protein 7)
- RGCC (regulator of cell cycle)
- DLGAP5 (DLG associated protein 5)
- CHN1 (chimerin 1)
- IGFBP5 (insulin like growth factor binding protein 5)
- FOS (Fos proto-oncogene, AP-1 transcription factor subunit)
- RPS4Y1 (ribosomal protein S4 Y-linked 1)
- TNIK (TRAF2 and NCK interacting kinase)
- RSRP1 (arginine and serine rich protein 1)
- COL1A1 (collagen type I alpha 1 chain)
- CD36 (CD36 molecule (CD36 blood group))
- GLUL (glutamate-ammonia ligase)
- HOXA5 (homeobox A5)
- ANXA1 (annexin A1)
- DDX3Y (DEAD-box helicase 3 Y-linked)
- UBE2S (ubiquitin conjugating enzyme E2 S)
- LPL (lipoprotein lipase)
- PAN2 (poly(A) specific ribonuclease subunit PAN2)
- CCL18 (C-C motif chemokine ligand 18)
- VCAN (versican)
- TPSB2 (tryptase beta 2)
- CADPS2 (calcium dependent secretion activator 2)
- GLRX (glutaredoxin)
- AURKA (aurora kinase A)
- MYBL1 (MYB proto-oncogene like 1)
- PRC1 (protein regulator of cytokinesis 1)
- CENPF (centromere protein F)
- ELOVL5 (ELOVL fatty acid elongase 5)
- PLK1 (polo like kinase 1)
- KIF14 (kinesin family member 14)
- S100A8 (S100 calcium binding protein A8)
- HMGB2 (high mobility group box 2)
- TMEM259 (transmembrane protein 259)
- HOPX (HOP homeobox)

Decreased expression (23):
AKR1C2 AKR1C3 DHRS2 EDNRA EGFR EGR1 FCGBP HES1 IFI44 IFI44L JAG1 KRT13 LGALS3BP MAP1B MX1 NET1 NREP S100P SERPINB1 SLC25A13 SPP1 XIST YRDC
